Organism: Homo sapiens
Source: Enrichr library LINCS L1000 Chem Pert Consensus Sigs
Set type: genes differentially expressed after treatment with a drug or compound
Resource: https://maayanlab.cloud/sigcom-lincs/#/Download

Up-regulated or higher (248):
ABCA2, ABCA3, ACAA2, ACADVL, ADAMTS5, ADCY9, ADGRA2, ADGRF5, ADGRL2, ADO, AHNAK2, AKR7A2, ALDH3A2, ALG8, ANK2, ANOS1, APBB2, APMAP, ASS1, ATP8A1, BGN, BHMT2, C1QB, CAP2, CAPG,
CAPN2, CAPRIN2, CCDC86, CCL2, CCL4, CD320, CD34, CD81, CD8A, CD93, CDA, CDC20, CEACAM1, CEACAM6, CEACAM7, CENPE, CHI3L1, CLIC3, CLIC5, COG2, COL16A1, COL4A1, CRABP1, CST7, CX3CR1,
CXCL13, DBF4, DDAH1, DDX10, DENND1B, DESI2, DLC1, DNAJA3, DOCK9, DPAGT1, DUSP14, DYNC1H1, ECHDC3, EDN3, EFEMP1, EGFL6, EIF1AY, EIF4G3, ELP1, EXPH5, FIS1, FKBP11, FLRT3, FOSL1, FSTL1,
FUT1, FXYD6, FZD2, G6PD, GABRE, GAL, GALNT3, GATAD2A, GNAS, GNLY, GOLGA8H, GPD1L, GSTA4, GUSB, GZMA, GZMH, GZMK, HBEGF, HEATR1, HMGCS1, HOPX, HPCAL1, HSPB8, HTATSF1, HTRA1,
IGF1, IGFBP4, IL11RA, IMPDH1, INHBB, ISLR, ITGAM, KAZN, KCTD14, KDM5D, KIF5B, KLHDC10, KLK10, KLK6, KRT1, KRT7, LAMA3, LAMP5, LDOC1, LGALS1, LIMCH1, LRRC17, LTBP2, LY6E, MACF1,
MATN2, MCM6, MEST, MET, MFAP2, MICAL3, MID1, MLLT11, MLPH, MMP2, MPDZ, MPPED2, MTCL1, MTHFD1, MXRA7, NAA15, NAV3, NCAPD3, NDRG4, NDUFS2, NEBL, NEFH, NEFM, NES, NETO2,
NFATC3, NKG7, NRCAM, NSG1, NVL, NXN, OLFM4, OLFML2A, OPN3, PAFAH1B1, PAXIP1, PCCB, PCOLCE, PCSK6, PDGFD, PDZD2, PFKP, PHLDA2, PLAAT3, PLBD1, PLEKHA5, PLEKHM1, PLXND1, PNMA8A, PPP2R5E,
PRF1, PRPF8, PRSS3, PTGDS, PTGER4, PTGIS, PTN, PUF60, PUS7, RAP1GDS1, RBM34, RBM6, RCAN2, REXO2, RFTN1, RGS5, RHBDF1, RHOF, RIMS3, RPIA, RRBP1, RTN2, SCEL, SCRIB, SELENBP1,
SERTAD2, SFRP1, SGCB, SIDT2, SLC2A6, SLC47A1, SLIT2, SMYD3, SNRK, SPINK2, STMN2, STUB1, SULT2B1, SUV39H1, TACC2, TACSTD2, TARP, TASOR2, TAX1BP3, TBL1X, TBX2, TCTA, TGM2, THY1, TIE1,
TMEM176B, TNFRSF21, TNNT1, TOP2A, TPX2, TRIB3, TTC39A, TTN, TUBB2B, UBR4, UCHL1, UCK2, USP48, VAMP1, VAMP3, VCAM1, VPS72, WASL, WDR41, WWC3, ZFPM2, ZNF185, ZW10

Down-regulated or lower (242):
ACTG2, ADAM10, ADM, AFP, AHSG, AK4, AKR1C1, ALDOA, ALOX5, ANXA1, AP1S2, ASPH, ATP2B1, ATP5MC2, ATP6V0B, ATP6V1G1, ATP8B1, BBOF1, BIK, BIRC3, BNIP3L, BPHL, BTG1, CAPN1, CARMIL1,
CASP10, CCL20, CCNG1, CD44, CD74, CDKN1A, CHMP6, CIRBP, CITED2, CKS2, CLEC2B, CLINT1, CMPK1, CNN1, COPE, CORO1C, CRISP3, CSTB, CTNNB1, CTSS, CXCL5, CXCL8, CYBA, CYBB, CYP1B1,
DCXR, DDIT4, DEFB1, DNAJC12, DNAJC15, DRC9, DSE, DUSP1, EAPP, EFCAB11, EFHC2, EIF2S3, EIF5A, ELL2, EPCAM, ERBIN, F13A1, F5, FAIM, FCGBP, FGB, FGF13, FGFR3, FHL1, FOXJ1,
FUCA1, FZD6, GADD45A, GADD45B, GCA, GDF15, GLUL, GMDS, GNG11, GPNMB, GPX1, GPX4, HACD2, HAUS2, HBB, HDAC9, HES1, HEY1, HIGD2A, HIVEP2, HLA-B, HLA-DQA1, HS3ST3A1, HSBP1, ICAM3,
IFI16, IFNGR1, IFT20, IL6R, ITGB3, JAG1, JUNB, KDM3A, KHDRBS3, KLF2, KMO, KYNU, LIMS1, LSM5, LUM, LY96, LYN, LYPLA1, LYZ, MAN1A1, MARCKS, MDK, METRN, MLF1, MMD,
MMP3, MRPS16, MSMB, NANS, NARF, NDUFB5, NME5, NQO1, NRN1, OAZ1, P4HA1, P4HB, PABPC3, PBLD, PDCD4, PDK1, PDP1, PERP, PEX11A, PFKL, PIGP, PIP, PKM, PLEKHB1, PLEKHF2,
PLOD2, PNRC1, POLE3, POLR2K, PPOX, PRKAR2B, PRKD3, PROM1, PRR4, PTGS2, R3HDM4, RAB4A, RASA4, RBM3, RBM47, RHOB, RIPOR2, RNASET2, RPL35A, RPL36, RPS17, RPS5, RRAGD, RSL24D1, S100A7,
SAR1B, SAT1, SCD, SCYL3, SDC2, SEC61G, SELENOW, SERINC5, SERP1, SERPINA1, SERPINA3, SGK1, SH2B2, SHTN1, SIK1, SKAP2, SLC1A1, SLC25A14, SLC2A3, SLC31A1, SLC35E3, SLC38A2, SLC44A4, SNCA, SNRPG,
SOD2, SORBS1, SPINK1, SRC, ST3GAL6, STATH, STEAP1, STOM, SYBU, TBC1D8, TBC1D9, TBL1XR1, TCF7, TCIM, TCL1A, TCL1B, TF, THBS1, TLR4, TM7SF2, TMC5, TMEM123, TMEM14B, TMEM231, TMEM47,
TNFAIP3, TNFRSF11B, TNFSF10, TOB1, TOX3, TPD52L1, TXNIP, UBE2B, UBE2G2, UGDH, UPK1B, WFDC2, YIPF5, ZBBX, ZBTB18, ZNF160, ZNF721

Set: Dolutegravir
